Usp22_DEPLETION_GDS4973_284_mouse_E14 embryonic stem cells (ESCs)
Mus musculus (genes given as human orthologs), Harmonizome dataset GEO Signatures of Differentially Expressed Genes for Gene Perturbations

Study: GDS4973
Link: http://www.ncbi.nlm.nih.gov/geo/query/acc.cgi?acc=GDS4973
Set type: gene perturbation
Association: gene-gene associations by differential expression of gene A following perturbation of gene B
Measurement: gene expression by microarray

Increased expression (226):
GTSF1, KLF8, SLC16A3, ACOT2, PGAP1, LEF1, TTPA, ERO1A, B3GALNT1, LARP7, IL12RB1, IRGQ, INKA1, SDHAF2, ALAS1, ITGAL, P4HA1, OR52M1, ZNF780B, SLPI, PPIL2, ARL6IP5, SRD5A2, CLDN1, BCLAF1,
IDH3B, TMEM218, CDC25A, PTF1A, SLC39A3, OSCP1, APBA2, PAQR8, THOC3, CRLS1, BNIP3, TECTB, ASB9, MATN3, SORT1, NEB, TPD52, ARHGEF3, CMKLR1, KCNH3, ZG16, SLC25A31, GYPC, CTSE, PLBD1,
CYP24A1, PLAC8, CDC14B, LPP, MCPH1, PDCL2, UGP2, GABRB3, PRG2, CTSC, PRELID2, VAMP5, NINJ1, TMEM229B, SCN2A, DNAH8, ALDH4A1, PPP1R3D, EGLN3, ADH1C, WDR93, ANKRD37, TSEN2, UBFD1, A2M,
FBXO16, SLC15A3, CCNG2, SLC17A5, UBE2L6, INSIG1, GPT, ISYNA1, ABCG2, PIP4P2, THOC2, IL13, DUS2, NMB, DZIP1L, PRTG, LGALSL, UNC5CL, SFRP2, FRY, MIGA1, PIK3C2A, DNM3, LAMB1, ST7,
FOXK1, MGAT4C, EMB, TXNDC16, NCMAP, POU4F3, IFT25, ALOX5AP, NUDT19, DDA1, C5AR1, TIGD4, UGCG, SLC25A21, ORMDL3, KIAA0040, NUDT2, SFXN5, MLF1, CTHRC1, NUDT12, IL1R2, FXYD5, IER3, TMEM9B,
PRSS55, SOX30, TNNT1, GJA1, GNG11, TAF9B, SLC4A7, IL7R, IMPA1, G2E3, SLC25A39, CXCL10, LEFTY1, GALNT13, CRYGD, MTRF1, GUCD1, GXYLT2, GEM, ZFP28, CPNE5, TTLL1, MYL2, OR6K6, SCD,
PRRG1, TBC1D17, SULF1, KCNJ1, QPCT, ERI2, SLC26A11, FABP6, ISX, TRHR, SP8, UNC13D, CNTNAP5, CD151, CYP4F12, CORO2B, NOX1, ENPP3, PRRC1, CNTNAP2, MYB, SGPL1, PRSS38, MCM7, TRIM13,
CYP39A1, ACSM3, PIM3, RNASEH2B, SLC12A8, TIMP3, CLXN, RDH11, NLRP3, MS4A8, ORAI1, SLC6A15, ACSS3, PSMA8, SEC23A, SETD6, PPP4R4, APRT, PPP1R16B, CDC50B, TFPI, FOXI2, PTDSS1, CRNN, GALNT15,
ZNF697, HEATR1, ANKFN1, OR1B1, IER5, CCDC125, KLHL4, LOC101929327, OR2B11, TRIL, SLCO4C1, CDC42EP5, FAM162B, TMCO5A, MAGOHB, ZNF623, TMEM45A, F9, RASGRP3, LGR4, C1QTNF1, KLK13, WIPF1, GFPT2, CNNM1,
CAB39

Decreased expression (244):
FCMR SRCIN1 RPL22 NRIP2 ZC3H12B TRAK1 AGO4 ARL6IP4 CARMIL2 CRB1 GDPD5 CD300C HOXD12 VPS41 LOC728637 FRZB APOBEC4 AKNA ERICH6 METTL15 FAM181A ROBO2 ATRNL1 STOML3 SSH3
ECI2 LIX1L ALAS2 FMO1 WDR64 MAP1A RNF166 AP1B1 PRSS16 PFN4 PCDHB3 PPARA ELF2 STK32B A3GALT2 RNF157 CCDC88B ZNF287 HAUS8 BIN2 FBN2 SEMA6B L1CAM AKR1B1 G6PD
CHRM5 FCAMR PROK1 EPO NPC1L1 ZZEF1 VPS8 NXNL2 ERF RUFY4 ACTR3B ARHGAP31 MYO7A PTGR3 CYP1B1 CBFA2T3 ZNF483 ANXA7 OR10A4 NFAM1 GALNT17 STAT4 LRRC30 AARD SLC9A2
LRRC55 TDRD7 SLC4A9 ATP13A4 LYNX1 FAM120C PCDHB11 CAVIN4 NAXE PCYOX1L OR8G1 PODXL2 RIIAD1 SMARCC2 ISCU CACNA1C ADARB2 C6 KRT24 PPP1R21 SYNRG VAX2 PKD2L2 NFE2L1 KIAA0586
SDK2 GSKIP ZNF112 ESRP2 AOC3 NPFFR1 SEC14L5 DHX8 USP11 LILRB3 CLPSL2 CALR3 SPATA32 STARD6 KRTAP24-1 SEC13 HAPLN1 LAMB3 TP53RK CD46 HSD17B6 COL4A1 MTMR2 ACRV1 MLLT6
SLC23A3 ANKRD34C MIA2 PDXDC1 TMEM63B DDX51 TMCC1 GPR158 ALOX5 PON2 DSCAM ZNF507 ANO9 STAT6 LOC102288414 CAMTA1 NBEA OBP2A SLC22A13 IL1RAP SMG6 CERS3 DCUN1D3 IFIH1 SPAG17
UBTD2 COL3A1 RTKN2 HOXA10 PTPN21 EGFR DNAH5 PRKCE FIBIN MEGF9 TBC1D9B CTCFL RARS1 ENPP5 OR5B21 TSTD2 GCA EFNB1 SIN3A PC NETO2 MUC13 DNMBP AMZ1 BID
P2RY12 RBM12B VAV1 CDCA8 FTL PHACTR2 FAM222A HIP1 SLC7A8 CCN4 GPR15 LRRC19 MMRN1 WDR70 CCS CEP128 ALOX12 ST3GAL3 COX15 CSF1 AP3D1 GPR82 ZMAT1 SPAG4 GRK6
ACBD4 GRIK1 LSM2 KLHL32 NHLRC2 VAMP1 MINK1 KCNA2 SLAMF7 TLDC2 ZSWIM2 CFAP210 GMIP USP22 SLC26A4 GPC1 OR4M1 ATP1A2 CADM3 KIF16B ADGRG7 C11orf42 CLEC4A SMAD3 GIGYF1
MORN4 KIAA0753 L3MBTL3 SYNPO2 GPM6A MCTP1 UROS INHBA C1R PHYHIP CDC26 ENGASE ASAH2 PTPRM PHKG1 EML5 INSRR ZNF865 ZMYM1
